Organism: Mus musculus
Source: Enrichr library RNAseq Automatic GEO Signatures Mouse
Set type: genes differentially expressed between conditions of a GEO RNA-seq study

Up-regulated or higher (250):
1810010H24Rik, 9130213A22Rik, 9430015G10Rik, AA414768, Abcc5, Abcg1, Abcg4, Acp5, Adamts10, Adcy8, Adgrg5, Adrb2, AI854703, Akr1c19, Apoa4, Arhgap30, Arhgap45, Arhgap9, Arl11, Art4, Arxes2, Atp10d, Atp6v0d2, AW146154, Bmp4,
Bst1, C3ar1, Ca11, Cacng8, Card11, Casp12, Ccdc88b, CCL21C, Ccl6, Ccnt2, Ccr2, Cd1d2, Cd200r4, Cd300lg, Cd37, Cd79b, Cd84, Cd8b1, Cdh8, Cdk5rap2, Cdkn1b, Cers1, Cers3, Chst12, Clec4a1,
Clec4a3, Col9a2, Coq8a, Cpne2, Crb1, Csf3r, Ctc1, Ctnnd2, Ctss, Ctxn3, Cxcl9, Cxxc4, Dbp, Def6, Dennd1c, Dock6, Dpysl5, Efcab5, Erdr1x, Ero1b, Esr2, Exoc3l2, Exoc3l4, F7, Fam131b,
Fam180a, Fam217a, Fcgr4, Fhod3, Flt3l, Fmnl1, Fpr1, G6B, Gabbr1, Gabrb1, Gabrr2, Galnt6, Gdf3, Gimap7, Gm10163, Gm10171, Gm11407, Gm11539, Gm16332, Gm20257, Gm28437, GM42742, Gm525, Gm5976, Gm6680,
Gm9913, Gper1, Gpnmb, Gpr137b, Gpr17, Gprasp2, H2-D1, H2-Oa, Harbi1, Hk3, Hvcn1, Igsf6, Ikbke, Ikzf1, Il1a, Il7r, Ints6l, Ip6k3, Irf5, Itgb2, Kcnip3, Kcnj3, Kcnk3, Klrk1, Kmt5c,
L3hypdh, Laptm5, Lig1, Lims2, Ltbp2, Lyz2, Mfsd12, Mknk1, Mmaa, Mmp11, Mnmip1, Mob3b, Mpeg1, Mpp3, Ms4a14, Myo1f, Myo1g, Nags, Naip6, Nfatc4, Nlrx1, Nnt, Nova1, Nr1d1, Nr1h3,
Ear2, Nrg2, Ntrk1, Or2t29, Osr1, P2rx5, P2ry13, Pagr1b, Pak6, Palm, Pamr1, Paox, Pawr, Per3, Pgpep1l, Phf11, Phf21a, Pik3ip1, Pira2, Pkn3, Plcl1, Plin3, Pnma8b, Pnpla7, Polr3gl,
Ppef1, Prdm16, Prr23a3, Prrt1, Psma8, Psme2b, Ptafr, Ptx3, Rapgef3, Rarg, Rasal3, Rassf6, Rgs18, Rgs2, Rhebl1, Rnase6, Rpl14-ps1, Rpl17-ps10, Rpl9-ps6, Scart1, Scn2a, Sema6c, Sla, Sfi1, Sp5,
Sgpp2, Sirpa, Six5, Slamf7, Slc25a27, Slc38a3, Slc45a3, Slc4a11, Slc67a2, Slc6a13, Slc8b1, Slc9a5, Smtnl2, Snap91, Snca, Sncg, Xdh, Sp140, Stc1, Sult1a1, Tacr3, Tbc1d4, Tbx21, Tbx3, Tdrd5,
Tef, Tex19.2, Themis2, Thra, Tifab, Tlr7, Treml6, Trp63, Trpc2, Tsc22d3, Tube1, Vsir, Wdr86, Ypel4, Zbtb22, Zdhhc2, Zfp341, Zfp346, Zfp395, Zfp503, Zfp534, Zfp949, Zfp970, Zim1, Zranb3

Down-regulated or lower (250):
Il25, Ccdc25, Dmp1, Aipl1, Gm13237, Msmo1, Fbln2, Gclc, Ccn6, Socs1, Ibsp, Sema7a, Ext1, B4galt5, Yaf2, Fam167a, Lgi3, Tox2, Ube2n-ps1, Cdh20, Il11ra2, Pakap, Ssh1, Astn1, Map2k1,
Nr1h5, Tigit, Atp6v0a2, Comp, Zbtb21, Btbd10, Gm15427, Grem1, Rasal1, Arid5a, Pprc1, Frmd6, Rrp12, Acat2, Fgf23, Dlx3, Cyp19a1, Cltc, Gimap5, Cdr2, Csmd2, Phlda1, AW209491, Sc5d, Tmem26,
Hipk2, GM43796, Ston2, Idi1, Artn, Tes, Ap2m1-ps, Mvd, Ubb-ps, Chct1, Gldc, Eaf1, B3glct, Cd109, Ptgs1, Pde8a, Tuba1a, Sstr3, 1110002E22Rik, Pno1, Zwint, Prkg2, Lbh, Lss, Cemip,
Hmgcr, Kit, Gm2606, Dock5, Fer1l4, Lrp8, F2r, Megf10, Lgalsl, Tmem45a, Syvn1, Coro1c, Magi3, Gm10335, Ccn4, Kif1a, Sh3pxd2b, Kbtbd6, Gm7729, Nes, Errfi1, Txnrd1, Coq10b, Ptbp1, Icos,
Ch25h, Serpina3f, Crygb, Lclat1, Lmntd1, Chst11, Noc3l, Cadm3, Pappa2, Olr1, Rragd, Stat3, Aldh3b1, Podnl1, Slc12a8, Ldlr, Pla2g2d, Chac1, Nr4a3, Rab44, Fbxl22, Rsad2, Aacs, Fmn1, Lgals9,
Tssk1, Insyn2b, Arsg, Tnfsf15, Adamts4, Trp53i11, Esm1, Slc5a2, Sav1, Ltbp1, GM29106, Gm20541, Cd151, Rasd2, Il4ra, Dcun1d3, H2ac8, Insig1, Eif1a, mt-Co2, Mis18a, Nipa2, Cyp17a1, Rabgef1, Cptp,
Slc17a8, Tollip, Selenbp2, Sema3d, Rpl10-ps3, Hk2, Sh3gl2, Ramp3, Socs3, Tle3, Hsd11b2, Slc7a1, Cish, Loxl2, Cd276, 2010003K11Rik, Adamts9, Necab2, Sqle, Hsd17b12, Pip5k1a, Herpud1, Apol7b, Gm10113, Trib1,
Gm21451, Nfe2l2, Hivep3, Gm12933, Stk40, Slc7a8, RP24-77E13.4, Erc1, Plekhf1, Cyp51, Slc36a3, Mtcl1, Timp3, Sh3gl3, Usp14, Spry4, Stard4, Sdc4, Ddx21, Abcc9, Clcn5, Gm12164, Adra1b, Tal2, Egln3,
Atp10a, Ccnb1, Ncbp1, Igsf3, Olfm2, Cntfr, Smim3, Gapdh-ps16, Pif1, Klrg2, Phyhip, Wdr72, Rnf152, Gpr39, Grin2b, Csrnp1, Scgb3a1, Dmrtc1a, Adamts1, Cntnap5a, Bach2, Jph1, Psmd1, Gna14, AW822252,
Elovl6, Aif1l, Gm11662, Sco2, Plk-ps1, D16Ertd472e, Gm29397, Nxpe5, Ptgs2, Myof, Pparg, Mat1a, Lactb, Ccnjl, Slc5a4b, Calm1, Skil, Dchs2, Ptges, Gm13493, Rnf19b, Kras, Uba52rt, Abhd2, Nab2

Gene set: High-Fat Regardless Obesity Ovarian GSE101906 1
Study: GSE101906
